Organism: Homo sapiens
Source: Harmonizome dataset NIBR DRUG-seq U2OS MoA Box Gene Expression Profiles
Set type: drug perturbation
Association: gene-drug perturbation associations by differential expression of gene following drug perturbation
Measurement: gene expression by RNA-seq

Increased expression (2):
APRT, RPLP2

Decreased expression (1):
EP300

Gene set: CB-68-GZ09_1uM
Dose=1uM, SB-204741, HTR2B antagonist targeting HTR2B (Novartis, 3277600)
Link: https://pubchem.ncbi.nlm.nih.gov/compound/3277600
